Set: Pitavastatin (Calcium)_NCI-H2122
Species: Homo sapiens
Database: Harmonizome dataset Tahoe Therapeutics Tahoe 100M Perturbation Atlas
Description: Pitavastatin (Calcium) perturbation in NCI-H2122 cell line (Tahoe Therapeutics)
Set type: drug perturbation
Association: gene-drug perturbation associations by differential expression of gene following drug perturbation
Measurement: gene expression by RNA-seq

Increased expression (100):
EGFR, ERO1A, SAMD4A, TMSB10, FN1, KRT17, ITGA2, STC1, SLC5A3, SLC38A1, PITPNC1, MYH9, AREG, CDH13, ZBTB20, SEMA3C, NAV2, MACF1, PPP1R15A, TMEM165, CD55, ACTG1, HERC4, AKAP9, PKM,
LAMB3, SLMAP, CDK13, NDUFV2, SDCBP2, RPS25, SQSTM1, SVIL, CYFIP1, AGAP1, PABPC1, PPP3CA, ANKIB1, BIRC6, KHDRBS1, PSD3, RPS17, RPL37, BZW1, MMAB, ARHGEF4, BRWD1, TOP1, FLNB, DLG1,
ARRDC3, NPM1, MAP4K3, NUCKS1, CHD1, RPS3, MAP7, RPL11, VIM, GNB1, GPRC5A, RPLP0, TPT1, CEMIP, FAM13A, MLLT10, EEF2, IL1A, NUP58, WWC1, RPS8, INHBA, RPS19, ADAMTS6, ELF2,
ESYT2, RPS11, HMGA1, DNAJB6, TRA2A, RPL31, LINGO2, USP53, TMSB4X, PTMA, ECPAS, MYO6, NEK7, ARHGAP26, PUM2, NFE2L2, PRAG1, PFKFB4, AHNAK2, ACSL3, NKTR, RAB11FIP1, KLF12, NPEPPS, SLC2A3

Decreased expression (100):
PDE4D, KYNU, MAST4, ELL2, EXT1, MDM2, PLOD2, PLAUR, B4GALT5, GAPDH, IFIT3, ITGB1, HSP90B1, MCTP2, PTPN14, IFIT2, IGF2, DOCK4, FMN1, OSMR, MYO1E, RIGI, PHLDB2, PPP2R2A, DDX60,
PTPN12, RAD51B, HNRNPC, RTN4, HS2ST1, PSMD14, ACTN4, EXOC6B, RERE, NUFIP2, USP34, MAP3K20, TRIO, INPP4B, ANO6, VCL, SP100, ARHGAP5, TEAD1, PARD3, PCBP2, NPTN, ANXA1, RORA, IMMP2L,
UBR3, RAB7A, ZC3H11A, MCTP1, RPLP2, CSNK1A1, ROBO2, ZNF207, WDR26, CANX, HNRNPH1, FTL, MON2, SHB, HSPA5, ABI1, GOLPH3L, ZC3HAV1, MGAT5, MXD1, KDM6A, TM9SF3, BPTF, BASP1, SMYD3,
PTPN1, ITPR2, SBF2, DSCAM, GOLGA4, SMC4, PPP2R5E, INTS6, FOSL2, ARHGAP32, RPRD2, TAOK3, DENND1A, NALF1, RNF24, GPATCH2L, TRPC4AP, RICTOR, HSP90AB1, TNRC18, DDX42, COPB1, UBR2, APBB2, EGLN3
